Gene set: CRCGN008_HEPG2_24H:M22
Species: Homo sapiens
Database: Harmonizome dataset Carcinogenome Chemical Perturbation Carcinogenicity Signatures
Description: ampicillin 4.25 um perturbation at 24 h in HEPG2 (Carcinogenome)
Set type: small molecule perturbation
Association: gene-small molecule perturbation associations by differential expression of gene following small molecule perturbation
Measurement: gene expression by L1000 assay

Increased expression (23):
- CDPF1 (cysteine rich DPF motif domain containing 1)
- HEBP1 (heme binding protein 1)
- ABCC5 (ATP binding cassette subfamily C member 5)
- ZFP36 (ZFP36 zinc finger CCCH-type)
- HERC6 (HECT and RLD domain containing E3 ubiquitin protein ligase family member 6)
- EPN2 (epsin 2)
- XPNPEP1 (X-prolyl aminopeptidase 1)
- FZD7 (frizzled class receptor 7)
- TBPL1 (TATA-box binding protein like 1)
- RRS1 (regulator of ribosome synthesis 1)
- SFTPB (surfactant protein B)
- NMU (neuromedin U)
- TBP (TATA-box binding protein)
- IKBKE (inhibitor of nuclear factor kappa B kinase subunit epsilon)
- ECD (ecdysoneless cell cycle regulator)
- YTHDF1 (YTH N6-methyladenosine RNA binding protein F1)
- EVL (Enah/Vasp-like)
- KAT6A (lysine acetyltransferase 6A)
- NETO2 (neuropilin and tolloid like 2)
- IRF3 (interferon regulatory factor 3)
- XPO6 (exportin 6)
- CD55 (CD55 molecule (Cromer blood group))
- PLA2G4B (phospholipase A2 group IVB)

Decreased expression (24):
PCNA, ST6GALNAC2, IARS2, CCDC86, VAT1, LDHD, LOC124907782, UGDH, CCNB1, PSMB10, DNAJB6, SESN1, RGS2, OXA1L, ALDH1A1, NGRN, CDS2, TXNRD1, CD58, ERBB2, EPB41L3, ETS1, EPHB6, OXCT1
